# Huntington's NSCs GSE74201

Organism: Homo sapiens
Source: Enrichr library RNA-Seq Disease Gene and Drug Signatures from GEO
Set type: genes differentially expressed between conditions of a GEO RNA-seq study
Resource: http://www.ncbi.nlm.nih.gov/geo/

Up-regulated or higher (497):
BCLAF1, GNAI1, ITGB1, MAP2K1, PCDH18, BCAR1, TASOR2, LUZP1, TCF4, FRAS1, ADGRL2, PRICKLE1, TRHDE, PRDX1, IARS1, SPRY2, TARS1, LBR, CYCS, VCL, TUBB2B, HSP90B1, HEG1, CALM2, DLX1,
ARPC5, TUBA1A, YWHAE, SUPT16H, IGFBP5, TMEM123, XRCC6, CALR, MAPK6, NFE2L1, EDNRA, TAGLN, IDI1, PDE10A, TMEM131L, AMOTL2, API5, CSE1L, LPAR1, MECOM, CHD7, ZNF22, SLC7A1, PA2G4, MID1,
NOLC1, EXT1, NOTCH3, ZFAND5, EIF1, TNFRSF21, CTNNB1, NID1, MEST, NARS1, DNAJA1, S1PR3, CYP51A1, FDFT1, KMT2D, TNS3, CD24, YAP1, NEFM, BZW1, EDIL3, TCP1, FAT3, ASNS, MCM3,
ZYX, KPNB1, CANX, COL12A1, U2AF2, GFRA1, FEZ1, ETF1, EMILIN3, NTN1, MTHFD2, TCEAL7, RARB, GJA1, GPC3, SH3BP4, KLF3, NASP, NDST1, DBN1, RAI14, PRDX6, SLC25A24, GLI2, PKDCC,
CNN3, CTPS1, CALU, NCALD, ENTPD4, LRIG3, LARP1, STC2, TMEM97, HMGCR, FDPS, ADM, FLRT2, PHF10, LRATD2, MTMR10, ETV4, SEMA3A, HYOU1, DHX9, GARS1, CKB, SMS, ACTN1, ENAH,
PI15, ACTN4, MME, BLTP2, HMCN1, STRAP, AMOT, LDLR, UQCC1, SLC38A1, HSPA5, USP1, HSPD1, MEIS2, GALNT10, MARCKSL1, LAMA5, SMC1A, SEC14L1, PHIP, EBF2, ADAMTS9, SCUBE3, SPARC, FAM171B,
PLS3, FAT1, DHCR7, COMMD7, DSTN, CLIC4, ACTR3, TANC1, JUN, LDHB, GPT2, MOXD1, CDK2AP1, PGD, SPRY1, COLEC12, PDLIM7, FRMD6, DAPK3, SPSB4, EFNB2, FAT4, EPN2, NAA50, HAPLN1,
RNF145, HS6ST1, PSME4, APP, ATP8A1, HSPA4, ACTG1, TP53I11, SMOC2, COL4A1, DYNLL2, DCHS1, LAMA1, NUCKS1, PBX1, F2R, NUCLEOLIN, RAB31, CFL1, NETO2, MACF1, MYH9, NME1, ACACA, PCDH20,
HSPA8, JUND, KPNA2, SELENOI, MYL6, MT-ND1, UCHL1, COL18A1, ARHGAP21, IDH1, PIEZO1, CNN2, LIMCH1, TCEAL9, KANK4, GPC6, MYO10, SEMA3D, CCT7, GAS1, RPS6KA3, HNRNPA2B1, CRABP2, ANKRD11, NEK9,
FLNB, GNB1, ETV5, FREM2, NUAK1, HNRNPDL, ACTB, TPM4, COL25A1, NMU, DPYSL5, PCDHGA10, TCF7L2, ADGRL3, NRK, LPP, PRKDC, MT-ND2, LMNB2, BIRC2, MT-ND4, NEDD9, DDX21, PRDX3, PRPS2,
DHCR24, ATF4, FBN2, REV3L, SLC7A5, DDX5, FBN1, PRPF19, ATP2A2, SYNCRIP, FGFR1, FLNA, RCN2, MYH10, IQGAP2, WEE1, EPB41L2, MARS1, EEF1A1, KDM6A, TEAD1, GOLIM4, CBS, IPO7, FNDC3B,
CITED2, QKI, CEMIP2, TJP1, EFEMP1, TRIM9, CCN1, HNRNPK, CCT3, FSTL1, CCND2, NRIP1, DST, PAG1, TMPO, COL5A2, ISYNA1, ATAD2, LATS2, SLC38A2, AC010970, ITGAV, SRSF7, SVEP1, IGF2R,
FADS2, PLXNA4, TUBB3, DDAH1, RANBP1, DUSP6, EIF4G1, TPM1, HSP90AA1, MED13L, ELAVL1, SRSF1, TXNRD1, BEX3, IGF2BP1, CHCHD3, BCAT1, APBB2, MYL9, ACSL4, ACAT2, LYPD6, ANXA3, TLN1, TFAP2B,
PEG10, GPC1, TBX3, ST6GAL2, PAICS, HSPG2, PTX3, ESYT1, WWC2, IRS1, CLSTN2, ID3, ANP32E, CCN2, RAN, MT-ND5, MCM4, SMAD3, NRP2, PGK1, NUP210, HNRNPA3, LAMC1, AJUBA, MCM7,
PROM1, ENO1, ASAP1, PKM, SPTAN1, ATP6V1B2, NOP56, HUNK, H2AZ1, SPTBN1, KIF5C, SET, WDR1, RBMS1, MCAM, DDX42, RAPH1, TRA2B, C1orf198, PTEN, COL4A2, ENC1, ZNF462, PDIA3, WNT5A,
EIF4G2, PGAM1, MORF4L2, PHGDH, PARP1, EIF5A, EIF5, DDX3X, COL26A1, MT-ND4L, ATP13A3, PTPN11, SHISA2, EPB41, HM13, HIF1A, MATR3, HUWE1, ATP1A1, KIRREL1, HNRNPU, G3BP2, ARHGAP5, SRSF2, CENPF,
ZNF521, HNRNPAB, L1CAM, G3BP1, MSMO1, LBH, EIF3CL, STK26, CCT5, VCP, LRRN1, KTN1, DAG1, SMCHD1, HSPH1, PTPRG, HNRNPR, STIP1, CALD1, ARPP19, ACLY, CAMK2D, UTRN, DHFR, ITGA8,
CSRP1, SPX, MYL12A, FAM131B, ARF4, PALM2AKAP2, MYCN, CCT2, SHROOM3, YWHAZ, SRF, ODC1, SEPHS1, SCD, DSE, HNRNPD, CTNND2, NBEA, SH3BGRL2, DDR2, PKD1, SDC2, NR2F1, DCX, PDGFRA,
BARX1, CCT6A, HNRNPL, COBLL1, PANK3, XRCC5, SMARCA5, BGN, SQLE, YARS1, HNRNPF, CCND1, TIMP3, CDH2, VPS35, PPIA, MVD, GRIP1, RHOB, FASN, SINHCAF, LIN28A, PICALM, PTP4A1, LPL,
NHSL1, ATF7, TARDBP, POU3F3, APLP2, HMGCS1, IVNS1ABP, CRIM1, EIF1AX, MCL1, PHACTR2, HNRNPM, NIN, HSPA9, ACSL3, YWHAG, SEMA3C, PTPRD, RRM2, MEIS3, EPHA4, LASP1

Down-regulated or lower (496):
ABL1 ABR ACADVL ACSF2 ACTA2 ACTR2 ADAMTS10 ADAMTS7 ADD3 ADGRA2 AFF2 AHCY AHNAK ANP32B ANXA11 ANXA2 ANXA6 AP2B1 AP2M1 AP3B1 APOE ARF5 ARGLU1 ARHGAP28 ARL6IP5
ARRDC3 ARRDC4 ASIC1 ATN1 ATP2B4 ATP5F1A ATP5MC2 AUTS2 B2M BAG6 BDNF BMF BRK1 BSG BTF3 C1QTNF4 CACNA1G CALM3 CAPN6 CAPNS1 CCNG1 CCNI CCNL2 CD63 CD81
CD99 CDC42EP4 CDH11 CDH6 CDKN1A CHD4 CIRBP CIZ1 CLIC1 CLIP3 CLSTN3 COL13A1 COL1A2 COL23A1 COL3A1 COL4A5 COL5A1 COL6A1 COL6A2 COL9A2 CPE CPED1 CPS1 CPXM1 CRABP1
CRTAP CS CSPG4 CTDSP2 CTSB CTSK DCTN1 DCTN2 DDOST DDX17 DDX39B DIXDC1 DLG5 DNAJC1 DNM1 DSP EEF1D EEF1G EEF2 EFNB3 EGFL6 EIF2S3 EIF3E EIF3F EIF3H
EIF3L EIF4B EIF4H EMILIN1 EML4 EPB41L3 ERG ERGIC1 ERGIC3 ESD EYA1 F2RL2 FARP1 FAU FBLN1 FBLN2 FDXR FKBP10 FKBP8 FLOT1 FLRT3 FN1 FRZB FSCN1 FTH1
FTL FXR1 FXYD6 FZD2 GANAB GAS2 GDF11 GLG1 GLUL GNAI2 GOLGA2P7 GPC4 GPX1 GRIPAP1 GSTA4 H1-0 H1-10 H3-3B HADHA HAS2 HDLBP HERC2P2 HK1 HLA-E HMGA1
HMGA2 HNRNPA1 HNRNPUL1 HSP90AB1 HSPB1 ID1 IFI16 IFITM1 IFITM3 IGDCC3 IGDCC4 IGF2 IGFBP2 IGFBP4 IGSF3 IL13RA1 IL17RD IMPDH2 INSIG1 INTS6L IPO5 IRAK1 IRS2 ITGA9 ITM2C
ITPRID2 JARID2 KDELR1 KDM5B KHDRBS1 KHNYN KIF26B KIFAP3 KRT8 LAMA4 LENG8 LGALS1 LHX6 LHX8 LITAF LIX1 LMO4 LOXL1 LOXL2 LRBA LRP5 LTA4H LTBP4 LUC7L3 MAB21L2
MACROH2A1 MACROH2A2 MAGED1 MAGED2 MARCKS MDK MDM2 MEGF6 METAP2 METTL9 MFAP2 MFAP4 MID1IP1 MIMS2 MKI67 MMP14 MMP2 MN1 MRC2 MSI1 MSN MSX1 MT-ATP6 MT-CO2 MT-CO3
MT-ND3 MTRNR2L12 MTRNR2L8 MXD4 MXRA5 NACA NAP1L1 NBL1 NCAPD2 NCOA4 NDUFS2 NET1 NFATC4 NGFR NIPSNAP1 NISCH NLGN2 NME2 NONO NOP53 NPM1 NUCB1 NUDT3 NUMA1 NYNRIN
OAF OGA OGT OS9 OTUD5 OXA1L P3H1 P4HB PABPC1 PABPN1 PAK1 PBX2 PCBP2 PCBP4 PCDHGB7 PCDHGC3 PCOLCE PDCD4 PDGFRB PFDN5 PFKM PFN1 PGF PHB2 PHC1
PHF6 PHYHIPL PLCG1 PLD3 PLPP3 PLXND1 PNISR POLR2A PPDPF PQBP1 PRDX2 PRDX4 PRKCSH PRRX1 PRRX2 PTGFRN PTH1R PTMS PXDN QARS QPRT RAB13 RACK1 RARG RASL12
RASSF3 RBFOX2 RBMX RCOR2 RHOA RHOC RHOU RNF157 RNPEP RP11-572P18 RPL10 RPL10A RPL11 RPL12 RPL13 RPL13A RPL14 RPL15 RPL17 RPL18 RPL18A RPL19 RPL21 RPL22 RPL23
RPL23A RPL23AP42 RPL24 RPL26 RPL27 RPL27A RPL28 RPL29 RPL3 RPL30 RPL31 RPL32 RPL34 RPL35 RPL35A RPL36 RPL36A RPL37 RPL37A RPL38 RPL39 RPL4 RPL41 RPL5 RPL6
RPL7 RPL7A RPL8 RPL9 RPL9P8 RPLP0 RPLP2 RPS10 RPS11 RPS12 RPS13 RPS14 RPS15 RPS15A RPS16 RPS17 RPS18 RPS19 RPS2 RPS20 RPS21 RPS23 RPS24 RPS25 RPS27
RPS27A RPS27L RPS28 RPS29 RPS2P5 RPS3 RPS3A RPS4X RPS5 RPS6 RPS7 RPS8 RPS9 RPSA RRBP1 S100A11 SCML1 SDC3 SDCBP SEC11A SEC31A SELENBP1 SELENON SEMA3F SERF2
SERPINF1 SERPINH1 SERTAD4 SESN3 SFPQ SFRP1 SGCD SHC1 SIX1 SLC25A5 SLC25A6 SLC44A2 SLIT3 SMARCA1 SND1 SOBP SORL1 SOX11 SOX12 SOX4 SOX5 SOX9 SPEG SPHK1 SPIDR
SREBF2 SRGAP2 SRP14 SRRM2 SRSF5 SSR2 ST6GALNAC3 STARD8 STAT6 STMN1 STRA6 SYNPO TCAF1 TEAD2 TENM3 TFAP2A TFDP2 TGFBI TIMM17B TKT TMBIM6 TMEM119 TMEM131 TMEM167A TMSB10
TMSB4X TNC TNFRSF10B TNFRSF10D TNRC18 TNS1 TNS2 TOMM20 TOP2A TPM2 TPT1 TRIL TRO TSC22D1 TTC3 TTYH3 TUBA1C TUBB TWIST1 TXNIP UBA1 UBA52 UBB UBE2E3 UBE2H
UQCRB UQCRC2 VAMP2 VASH1 VAT1 VCAM1 VCAN VEGFD VIM WASF2 WBP1 WDR6 WDR72 WLS WSB1 XRCC1 YBX3 ZC3H11A ZMAT3 ZNF106 ZNF608

Study: GSE74201
